Citalopram (hydrobromide)_NCI-H661
Homo sapiens, Harmonizome dataset Tahoe Therapeutics Tahoe 100M Perturbation Atlas

Citalopram (hydrobromide) perturbation in NCI-H661 cell line (Tahoe Therapeutics)

Set type: drug perturbation
Association: gene-drug perturbation associations by differential expression of gene following drug perturbation
Measurement: gene expression by RNA-seq

Increased expression (100):
PABPC1, HNRNPA2B1, EEF2, DST, TSC22D2, HSP90AB1, ADAM9, TPM3, MKI67, RALGAPA1, PRKDC, FOXP2, ACSL3, SF3B1, TOP2A, POLR2B, CKAP2, CNOT1, THBS1, MYH9, APLP2, CENPE, LRPPRC, DNAJC5, SMC4,
EEF1A1, CENPF, ECT2, SPAG5, STK38, HDAC9, OSBPL10, PTPN11, CALCR, NPM1, KLF7, H1-5, GASK1B, PHC3, TP53BP2, ZFAND3, ANLN, TRPS1, FLNA, ARHGAP15, RPL3, HNRNPUL2, EEIG2, EIF4G1, SDHA,
NRDC, SNRNP200, CEP170, SET, SMARCC2, IPO7, KIF11, CKAP5, HNRNPH1, H1-4, SHROOM3, RACK1, FIGN, HNRNPM, ZFHX4, ATAD2, QKI, PGAP1, CSDE1, PPP2R1B, NUP155, HSPD1, HNRNPU, KDM1A, TMF1,
SPTBN1, DDX5, DLGAP5, DPYD, HBS1L, AZIN1, MIER1, CCNA2, CFL2, MEF2A, YES1, DIAPH3, RHEB, HNRNPDL, EZH2, TRIP12, ZNF292, H2AZ2, LMTK2, IFIT1, PSMD11, YWHAQ, CCT6A, STIL, TRIM37

Decreased expression (100):
VIM, TMSB10, PTMA, CADM2, PCLO, IMMP2L, GAPDH, CTNNA2, COL11A1, RPS16, COL3A1, RPS6, RPS8, CDH6, RPL35A, ANKRD12, COL1A2, CDH10, TPT1, HCN1, PCDH9, PHIP, HSPA5, WSB1, ADGRL2,
ERBB4, HSP90B1, GNAS, CTNNA3, ACTG1, ENO1, PGK1, B2M, RPL26, MDK, MYL12B, RPL37A, PARD3B, RPS21, CSMD3, HMCN1, RPS19, ITGAV, LRRC4C, RPL31, NUCKS1, GNB1, RPS13, PRRC2C, TENM3,
IRF2BP2, RPL5, FTL, NRG1, SMYD3, RPLP0, EIF1, GULP1, RPS12, CNRIP1, ISG15, MARCKS, BMPR2, RPL19, HSPB1, RPLP1, SAMD4A, GPC3, RSF1, RPL12, PSMA7, GSE1, GALNTL6, YWHAB, SCD,
SFRP4, USP34, FNDC3B, RPL36A, P4HA1, HS3ST5, SQSTM1, RPL11, RPL23, MAP3K2, RPL30, IGF2BP2, ROBO1, UGCG, SMURF2, RBMS3, ARID4B, RPS24, DSCAM, H1-0, RPS27A, RFPL4B, RPLP2, APP, S100A9
